Organism: Homo sapiens
Source: Enrichr library L1000 Kinase and GPCR Perturbations
Set type: genes differentially expressed after knockdown, knockout, mutation or overexpression of the named gene
Resource: https://clue.io/

Up-regulated or higher (300):
DNM2, PSMD4, OR7A17, NACA, KHDRBS1, MYL5, SRPK3, KCNE2, DKFZP434C153, RUBCN, DDIT4, FCAR, IQSEC2, CRYGB, KCNV2, RPS27, LRRC23, DESI1, AARS1, NSD3, SMIM14, IGH, SHFL, CD226, SPTLC3,
VPS13B, H2BC3, RPL19, ATG4B, CRHR1, PABPC1, MEF2D, CACNB2, LHB, DNAJB2, CCDC22, C13ORF41, CBLIF, SLC35F5, CACNG2, GDF11, TULP4, SOCS3, ARHGEF26, MMP24, CPEB1, BSN, LINC03124, NEURL1, IL11,
IRGQ, EDA, RGS11, SNAP91, PSORS1C1, SLC25A16, ADAM5, LIPF, PKNOX2, RAB11FIP2, DCAF4, VPS41, PPP2R5B, BAG4, RETREG2, MAP2K5, GPR157, ADCY1, FMO6P, PART1, NFKB2, ZNF343, LOC145678, TSKS, OR1D2,
ATP1B4, APBB3, R3HDM1, TOMM70, MLNR, PDE11A, HDLBP, SLCO1A2, STAP2, STYXL1, MVP, KIAA1654, PRKAG2, MAST3, TEDAR, ZNF84, ZNF222, FLRT1, RPS27A, DOCK6, PARVA, TMEM238L, BCKDHA, ZNF3, SEC24D,
ZNF224, GABRA1, DKKL1, IHH, CACFD1, ATG14, SEC14L5, AKAP13, MAU2, ZNF391, YJU2B, RAP1GAP, EIF2B4, GMPPA, ASIC3, UNC93A, CDKN1A, DNM1, THRB, ERBB3, TAS2R4, IGSF9B, IGF2R, CABP1, C14orf93,
ZNF335, B3GALT5, ULBP1, CALCOCO1, INSL4, RAB4B, DRG2, ZNF862, MAGEL2, CDC14A, EML2, CNKSR2, IFNA2, OTUD7B, LOC92249, BRSK2, SRC, CEP162, TTLL4, BAIAP2, PGS1, SCARB1, NOP14-AS1, CARS1, NOX5,
UBXN1, ALG13, HOXA11, RASSF7, PQBP1, BTN2A3P, HIF3A, RPL3, TFE3, HLA-DRB6, NDUFB7, ZNF277, AP1G2, TPT1P8, TTLL3, TPT1, L3MBTL1, LOC729799, OR7E19P, LOC157562, KCNA2, FOXD2, BABAM2, LYPLA2, DLG2,
GOLGA8G, ATXN2L, DYNC1LI2, IAPP, ERC2-IT1, HS3ST3B1, CAPN9, KCNAB3, TCHH, AKAP1, CAMK2A, DGCR5, GTF3C2, GRN, ATP2B3, PHEX, DNPEP, GLRX, TRADD, CBLB, PKD1L1-AS1, MC2R, RNF122, KRT9, RPS20,
ST3GAL5, TMC7, PHF20L1, LRP10, TACR1, POLD4, ABCB6, SERPINA3, H1-6, SIRT3, TNPO2, RUNDC3A, PEX16, FLJ11710, RAD50, GH2, LOC100130741, S100G, P2RX7, PIK3C3, TPP1, CORO1B, PKDREJ, TCP10L, ZBTB43,
RNF32, FOXO4, SKIC2, CARD14, PPFIBP2, VPS13C, GABARAPL3, NFKBIL1, SCN2B, EPB41L5, FRAS1, ERGIC3, CFAP44, CT55, FEM1C, RABEP2, OSGIN2, GP5, SMIM2, AVPR1A, RARB, TNNI3K, MKRN1, KRT36, ZFY,
RPL18, SPAM1, RPL13A, PDE3A, DCAF13, CCDC40, ZPR1P1, TOLLIP, CTSD, SMOX, TMEM156, DGKG, SLC67A1-AS, VPS37C, ARHGEF12, CASP9, BACH1, GKN1, GRIN1, TRIM62, EEF2, FKBP6, TRAPPC6A, UBXN6, ZBTB7A,
SQSTM1, OR3A2, KIAA1661, TM9SF4, JAK3, PPFIA3, CCDC9, ZNF280A, MCOLN1, TRIM66, FOXD3, STX1A, CAMK1G, RPS4X, IBTK, LOC257152, CFAP74, ULK1, FSHB, PPIEL, KCNJ6, SACK1E, TAAR3P, PDE1C, IRAK4

Down-regulated or lower (300):
ACYP1, ADGRG1, AGRP, ANGPT4, APAF1, ARHGAP11A, ARHGAP22, ARMC7, ARSB, ASF1B, ATAD5, ATP5F1A, ATP6V0A2, ATXN7L1, AURKA, AVP, AVPR1B, BIRC5, BLMH, BMP4, BNIP1, BRCA1, BUB1, C3orf36, CAPN11,
CBL, CCDC134, CCDC28B, CCDC82, CCNF, CD160, CDADC1, CDC20, CDC25C, CDC45, CDC6, CDCA8, CDK1, CDKL5, CDT1, CENPA, CENPM, CENPQ, CEP135, CEP55, CFAP46, CHAF1A, CHAF1B, CHRNB3, CKAP5,
CLDN16, CMKLR1, CNGB3, CNOT6, CNTRL, CTNNAL1, CYP2A7P1, DCLRE1B, DDO, DELEC1, DENND2D, DERA, DGCR2, DGCR8, DNAH9, DNMT1, DNTTIP2, DRD3, DSCC1, DSN1, E2F1, EEF2KMT, ELAVL2, ELOVL6, ERC1,
ERG, ESPL1, ESRRB, EXOG, FAM120C, FAM224A, FANCA, FANCI, FEN1, FGF23, FOXE3, FOXM1, FRMD8, FZR1, GATA2, GDNF, GINS3, GIPR, GLOD4, GNAT1, GPR32, GPR75, GRIP1, GRM8, GTSE1,
GUCY2D, H2AX, HADH, HAP1, HAUS5, HCG4B, HGH1, HIRIP3, HLA-DOA, HMG20B, HMGB1, HMGB2, HMGCR, HNRNPH3, HOXB8, HOXD12, HSPB1, IARS2, IGHG1, ILF3, INCENP, INSRR, ITGB5, IVD, JMJD6,
KANK3, KCNB2, KCNC3, KCNE1, KIAA0087, KIF11, KIF15, KIF20B, KIF22, KIF25-AS1, KIF2C, KIFC1, KLF8, KLHL1, KLRC4, KMT2D, KNTC1, LAMA1, LATS1, LENEP, LILRP2, LMNB2, LMTK2, LPAL2, LRRC14,
LRRN2, LY6G6E, MAP7D3, MCF2, MCM3, MCM4, MCM5, MCM6, MKRN3, MRM3, MSH6, MTMR8, MTNR1A, MTNR1B, NAA40, NAALADL1, NCAPG2, NCAPH, NCAPH2, NDST4, NEIL3, NEK2, NEMP1, NENF, NF2,
NMUR1, NOS1, NPY2R, NRF1, NSDHL, NSL1, NT5DC2, NUCB2, NUP188, NUP54, OPRL1, OSBPL7, PARG, PCDHA2, PCDHB17P, PCDHGA11, PCNX1, PDPR, PHF2, PIWIL2, PKMYT1, PLA2G2E, PLCB2, PLK4, POLD1,
POLD3, POLR2A, POP4, POU3F4, PPARA, PPP2R5A, PRAMEF11, PRAMEF12, PRC1, PRIM2, PRR34, PSMC3IP, PSMD2, PSMD9, PTGDR, RAD51, RAD51D, RAD54L, RANBP1, RBBP9, RBM34, RECQL4, RFC4, RGR, RIBC2,
RIF1, RNGTT, RPIA, RPL23A, RPL9, RPS15A, RPS18, RPS24, RPS3A, RPS6, RPUSD2, RTF1, RUNX2, RUVBL1, RYK, S100A5, S100A6, SCIN, SCNN1G, SEC14L3, SEMA3D, SHH, SIVA1, SLC17A1, SLC22A14,
SLC22A2, SLC25A17, SLC25A30, SLC34A1, SLC5A12, SLC5A4, SMC2, SMC4, SMYD5, SNRPA1, SNRPD1, SNTG2, STIL, STMN3, SURF2, SUV39H1, SUV39H2, SUZ12, SYNGR1, TAF1B, TAF5, TBX10, TEDC2, TEF, THRA,
TLX2, TMEM109, TMPO, TOE1, TOP3B, TOPBP1, TRAIP, TROAP, TRPC2, TRPC3, TUBA1B, TUBA1C, TXNRD2, UBE2C, UBE3A, UMPS, USP39, VAMP5, WDCP, WDHD1, WDR76, WNT16, WRAP53, ZNF22, ZNF280B

Gene set: GPR56 knockdown 96h HT29
